E2F2 KD MOUSE GSE24594 CREEDSID GENE 474 DOWN
Mus musculus (genes given as human orthologs), ChEA3 benchmark signatures

Content: genes that go down after a single transcription factor is knocked out, knocked down or overexpressed (GEO study)

Genes (273):
ERAS, KDELR1, S100A6, SPP1, MTAP, MAD2L1, CPE, SERBP1, PGLYRP1, FTH1, CHORDC1, RPS27L, LGALS1, PLA2G7, MAT2A, UBC, MLF2, RPN1, SLC12A2, SHF, GOLGA7, SSR3, SNORD47, HSPA5, NOP2,
C1QA, BID, ATP6V1F, RMND5A, KPNA2, GARS1, DYNLL1, MGP, IGF2R, IGFBP3, WNK1, CLU, CAPZA1, NDFIP1, KRAS, NDUFV2, VKORC1, VIM, A2M, PHLDA1, ACSL5, RPL31, CMAS, AKT1, SERPINE2,
MDFIC, ATP6AP1, CAT, NIBAN2, NDUFA2, RBCK1, CTPS1, RPS6KA1, EMC3, TIMCC, AP3S1, G0S2, ARL6IP5, CAPG, PRDX1, ELOB, CALU, PGD, MANF, HTRA2, TKT, CTSD, CCNB1IP1, HK2, SEC13,
UCP2, RPLP2, YBX3, GPX1, TPI1, ROMO1, HNRNPF, GPNMB, CD14, SIVA1, ID2, XDH, EI24, USP39, TNC, BRK1, FOLR1, JAGN1, ETNK1, RHOB, WDR6, CCNG1, FABP3, SEM1, PDCD4,
ETFRF1, SDC1, ANXA4, LAMP1, LGALS3, LRG1, PIP, ATP6V1C2, CSN1S2BP, YWHAB, RTN3, MRPS35, ANXA5, HNRNPA2B1, PCBP1, MYL6, AUP1, CSN3, PYGL, COMP, VAMP8, MYCBP2, PDIA3, SRRM2, ACAT1,
NOP10, CCDC142, MTPN, SGK1, KCNN4, MUCL1, FASN, TBCA, LPO, DUSP6, PPP4R2, ATP5MF, NDUFB10, FAM3C, XIST, COL9A1, CHN2, PTCD3, SLC7A5, RPL35, RRM2, NME2, SSBP1, SNRPG, CYCS,
TAX1BP1, SLC29A1, RPS11, ARPC2, CTSL, RPS10, ANK1, CRIP1, ABHD5, IDI1, PIGR, REEP6, KRT79, RPS15A, PPIB, TRA2A, SEC11C, KLK6, HIBADH, RPS8, NDUFS2, TMEM165, GADD45A, RPA3, LSM8,
F13A1, M6PR, BAG1, CREG1, EPCAM, TNFRSF1A, PNRC2, BHLHE40, SNRNP27, SPTAN1, LDHB, RBP1, HP, NDUFA9, HSP90B1, CSN1S1, RPS3, TUBB6, RPIA, CDKN2B, MMP12, ATP5MK, FBLN2, TOP1, TMA7,
EGR1, CALR, THRSP, FKBP9, MGST1, FBLIM1, CAPZA2, PSAP, CHCHD4, EMP1, MARCKS, MCFD2, HOMER2, GNG12, ELL2, COL18A1, RAB7A, IRX2, GLDC, PKM, CIDEA, IER3, PHB2, EEF1G, CD9,
CUL1, HSD17B4, FN1, CNBP, UQCRB, CCT7, SLC3A2, SKAP2, SCARB2, S100A4, NDUFA5, CEBPB, EMG1, ATP6V1G1, CALM1, MTM1, MUC15, CTSC, NUCB2, RNF149, RACK1, SEC61A1, TOMM6, CLDN10, TRIM27,
SULF2, DNAJC8, TMSB10, RPS12, COL4A1, ABCG2, SFTPD, DDIT4, LUC7L2, LCP1, COXFA4, AKAP12, KLK1, RPS20, SPCS3, COL6A3, LRRC58, NDUFB2, AQP5, MOGS, LSM3, MLEC, LILRB4
